# BD-80-SK69_0.1uM

Organism: Homo sapiens
Source: Harmonizome dataset NIBR DRUG-seq U2OS MoA Box Gene Expression Profiles
Set type: drug perturbation
Association: gene-drug perturbation associations by differential expression of gene following drug perturbation
Measurement: gene expression by RNA-seq

Dose=0.1uM, (-)-Isolongifolol, UGT2B7 gene inhibitor targeting UGT2B7 (Novartis, 572865)

Increased expression (17):
RPL37A, IFI27L2, PPDPF, GNA12, FBXW5, INF2, RPLP2, EIF4E2, FAU, ANLN, RNF181, SSR4, RPS7, RPS13, RPL31, RPS29, ATOX1

Decreased expression (4):
- PIM3 (Pim-3 proto-oncogene, serine/threonine kinase)
- TMEM11 (transmembrane protein 11)
- UBE2Z (ubiquitin conjugating enzyme E2 Z)
- TIMELESS (timeless circadian regulator)

Link: https://pubchem.ncbi.nlm.nih.gov/compound/572865
